Organism: Homo sapiens
Source: Harmonizome dataset CMAP Signatures of Differentially Expressed Genes for Small Molecules
Set type: small molecule perturbation
Association: gene-small molecule associations by differential expression of gene following small molecule perturbation
Measurement: gene expression by microarray

Increased expression (98):
- AFF4 (ALF transcription elongation factor 4)
- AKAP5 (A-kinase anchoring protein 5)
- AKAP7 (A-kinase anchoring protein 7)
- AKR7A3 (aldo-keto reductase family 7 member A3)
- ALDH3A1 (aldehyde dehydrogenase 3 family member A1)
- ALDH3B1 (aldehyde dehydrogenase 3 family member B1)
- ARSB (arylsulfatase B)
- BAG4 (BAG cochaperone 4)
- BBC3 (BCL2 binding component 3)
- BCORL1 (BCL6 corepressor like 1)
- BMP1 (bone morphogenetic protein 1)
- CACYBP (calcyclin binding protein)
- CASZ1 (castor zinc finger 1)
- CCL20 (C-C motif chemokine ligand 20)
- CDC42EP2 (CDC42 effector protein 2)
- CDH1 (cadherin 1)
- CLCN7 (Cl-/H+ antiporter 7)
- COL13A1 (collagen type XIII alpha 1 chain)
- COL4A2 (collagen type IV alpha 2 chain)
- COL9A3 (collagen type IX alpha 3 chain)
- CRY2 (cryptochrome circadian regulator 2)
- DDX49 (DEAD-box helicase 49)
- DLG3 (discs large MAGUK scaffold protein 3)
- DNAJB5 (DnaJ heat shock protein family (Hsp40) member B5)
- EIF2S2 (eukaryotic translation initiation factor 2 subunit beta)
- EML3 (EMAP like 3)
- FAM174B (family with sequence similarity 174 member B)
- FAM184A (family with sequence similarity 184 member A)
- GABARAPL1 (GABA type A receptor associated protein like 1)
- GGA2 (golgi associated, gamma adaptin ear containing, ARF binding protein 2)
- GIT2 (GIT ArfGAP 2)
- GNA13 (G protein subunit alpha 13)
- GPR4 (G protein-coupled receptor 4)
- GSDMD (gasdermin D)
- IDH2 (isocitrate dehydrogenase (NADP(+)) 2)
- IFNA14 (interferon alpha 14)
- KIFC3 (kinesin family member C3)
- KLF6 (KLF transcription factor 6)
- KMO (kynurenine 3-monooxygenase)
- KRIT1 (KRIT1 ankyrin repeat containing)
- KRT15 (keratin 15)
- KRT17 (keratin 17)
- LPIN2 (lipin 2)
- MAX (MYC associated transcriptional regulator X)
- MED28 (mediator complex subunit 28)
- MIIP (migration and invasion inhibitory protein)
- MYRF (myelin regulatory factor)
- NADK (NAD kinase)
- NMT2 (N-myristoyltransferase 2)
- NSD2 (nuclear receptor binding SET domain protein 2)
- NUP98 (nucleoporin 98 and 96 precursor)
- PCYT2 (phosphate cytidylyltransferase 2, ethanolamine)
- PHC1 (polyhomeotic homolog 1)
- PIK3CD (phosphatidylinositol-4,5-bisphosphate 3-kinase catalytic subunit delta)
- PLEKHB1 (pleckstrin homology domain containing B1)
- PLEKHF1 (pleckstrin homology and FYVE domain containing 1)
- PPBP (pro-platelet basic protein)
- PPP1R15A (protein phosphatase 1 regulatory subunit 15A)
- PRKAA2 (protein kinase AMP-activated catalytic subunit alpha 2)
- PRR7 (proline rich 7, synaptic)
- RAB3IL1 (RAB3A interacting protein like 1)
- RAD54B (RAD54 homolog B)
- RALB (RAS like proto-oncogene B)
- RAPGEF5 (Rap guanine nucleotide exchange factor 5)
- RB1 (RB transcriptional corepressor 1)
- RNASET2 (ribonuclease T2)
- RNF113A (ring finger protein 113A)
- RPL23AP32 (ribosomal protein L23a pseudogene 32)
- RPS6KA6 (ribosomal protein S6 kinase A6)
- S1PR1 (sphingosine-1-phosphate receptor 1)
- SELENOP (selenoprotein P)
- SERPINA1 (serpin family A member 1)
- SERPINH1 (serpin family H member 1)
- SLC25A37 (solute carrier family 25 member 37)
- SMPD2 (sphingomyelin phosphodiesterase 2)
- SNAP23 (synaptosome associated protein 23)
- SPHK2 (sphingosine kinase 2)
- SS18 (SS18 subunit of BAF chromatin remodeling complex)
- STON1 (stonin 1)
- SULT1A2 (sulfotransferase family 1A member 2)
- SVEP1 (sushi, von Willebrand factor type A, EGF and pentraxin domain containing 1)
- TFCP2 (transcription factor CP2)
- THBS3 (thrombospondin 3)
- TLN2 (talin 2)
- TMEM47 (transmembrane protein 47)
- TRIM29 (tripartite motif containing 29)
- TSPAN8 (tetraspanin 8)
- UBE3B (ubiquitin protein ligase E3B)
- URB1 (URB1 ribosome biogenesis factor)
- VPS26C (VPS26 endosomal protein sorting factor C)
- YOD1 (YOD1 deubiquitinase)
- ZNF174 (zinc finger protein 174)
- ZNF197 (zinc finger protein 197)
- ZNF227 (zinc finger protein 227)
- ZNF415 (zinc finger protein 415)
- ZNF589 (zinc finger protein 589)
- ZNF675 (zinc finger protein 675)
- ZNHIT2 (zinc finger HIT-type containing 2)

Decreased expression (96):
AGPAT3, AMT, ANKRD40, APOLD1, ARHGAP10, ATP10D, BMP15, CAMTA2, CFD, CHMP6, CLCN5, CMKLR2, COG4, CSGALNACT1, CUEDC1, DCLRE1A, DDX31, DMTF1, DTWD1, EDC3, EDN1, EIF2AK2, F3, FAM169A, FBRS,
FLRT3, GPATCH2L, GTF2H2B, HSPA4L, IFT88, INPP5E, INPPL1, KDM5C, KIFC1, L2HGDH, LMNB1, LOC100272216, MAGEH1, MATCAP2, MFGE8, NDUFAF7, NEIL3, NME6, NPY1R, NR1D2, NT5M, OSMR, PAN2, PBLD, PDGFRL,
PDLIM2, PDZK1, PILRB, PKD1L1-AS1, PTPRR, PTTG3P, RANBP17, RESF1, RNASEH2B, RSRC1, SCARA3, SCEL, SDC3, SEC14L2, SHPK, SLC12A8, SLC2A6, SLC39A7, SNHG3, SPSB1, SREK1IP1, STAG3L4, TCTN1, TCTN2, TEDC2,
TGS1, TINAGL1, TMEM183A, TMEM209, TMEM260, TRAPPC14, TRMT2A, TRPM4, USF2, VEGFB, WWC2, XRCC1, YEATS2, ZC3H12A, ZNF124, ZNF177, ZNF254, ZNF304, ZNF408, ZNF629, ZSCAN26

Set: pirenzepine-2071
